# ERBB2.KDR.NTRK1 CPC001 HCC515 24H:BRD-K59469039-001-03-1:10

Organism: Homo sapiens
Source: KEA3, L1000FWD kinase drug targets library
Content: genes that change under drugs that target the kinase (L1000)

Genes (517):
DHDDS, SH3BGRL, PLAT, DEPTOR, CCND2, SCD, STC2, FXYD5, GLO1, WIPI1, REXO2, EPHA3, MYBL2, MICAL2, MCM7, HBD, TMEM39A, BAZ1A, DPP4, PELO, FGFR3, YIF1A, TOP2A, DNA2, STK10,
ANAPC13, HMOX1, VAV3, HOPX, TACC1, DST, PRAF2, MCM4, MARCHF8, DEFA6, TRAF3IP2, RELN, RCN1, XYLT1, EPCAM, KCNJ15, LTF, SOX4, CD200, MMP12, MTHFD2, SH3BGRL3, COL2A1, KRT17, BLM,
ALDOC, SLC35G2, CA9, CCL8, MAOB, ARL1, AKAP1, KDELR3, S100A4, SNAI2, GGT1, EMP2, FEN1, CREB3L1, APOBEC3B, ARL6IP5, PCCA, SELL, BUB1, PIK3R1, SFN, CLEC2B, H4C3, MKI67, TACSTD2,
CEMIP, TSPAN5, RANBP1, ENO1, TNFSF10, TRIB3, RNASE6, PERP, CHAC1, TFF1, DBF4, PRKACB, SERPINA3, FANCA, EXO1, PI3, ARHGEF6, HDLBP, NAV3, CDC6, H2AX, DGCR2, TARS1, NCAPG, QPCT,
CTDSPL2, TMEM97, GBP2, IFITM2, CDCA3, MCOLN1, HEG1, DUSP6, ZNF200, SLPI, SHMT2, NEBL, TK1, CKAP4, TNFRSF11B, SFTPB, TNKS, RASA1, OLFML3, TMEM131L, HMGB1, UGT2B28, DTL, FOXM1, ARHGEF2,
SYNE2, ADGRG2, H2AC11, GAL, TTK, UBE2L3, BET1, SRPRA, SPRR1A, KIF18B, SIAH2, HSP90AA1, CDC45, PSAT1, PPIB, RFC2, PYCR1, ATAD2, COTL1, ACKR3, HIC2, SEL1L, CHEK2, HCAR3, NEMP1,
KDELR2, VTCN1, GALC, KRT13, EFNA5, CXCL10, YWHAE, SERPINE2, DDX11, TCF7L2, COPG1, LCN2, SPTAN1, TPD52L2, FANCG, APOBEC3G, RFC3, GPNMB, FAM114A1, AUTS2, TFAP2B, GNG5, TMSB15A, NR2F1, ARFGAP3,
UFD1, ELF3, ARMCX3, CAV2, SLC1A5, MELK, VRK1, CENPU, MAGEH1, PDGFA, CXADR, HYOU1, NFIB, G0S2, KIF2C, YARS1, CKB, RPL27A, FKBP11, BTG2, ARL6IP1, OIP5, CCPG1, HNMT, UQCR10,
SUV39H1, FKBP10, SLC2A5, FHL1, ERAP2, MDFIC, TRAK2, SERPING1, KIF15, TM2D1, CXCL9, KIF4A, KRT15, SPAG16, GTSE1, CEP55, H1-2, PSMB8, AZGP1, AMPD2, KIF14, CXCL2, TMT1A, TMED9, NVL,
BMP2, TIAM1, LGALS1, MCM3, MMP9, MAGED2, YBX3, CYP4B1, PHLDA1, SLC7A11, IDI1, STT3A, MICA, ITGA4, ATF3, SPARC, FANCI, TOB1, MCM10, HMGCS1, SPRR3, MAGED1, TAP1, CTSH, PLAAT4,
SRSF3, SOX11, S100A8, DPY19L1, PRC1, C3, SLC16A4, IARS1, ZIC1, ITGA10, TCN1, DNAJA1, KRT7, CDC25A, SEMA3B, DNAJA3, TPX2, CENPF, TIMP3, WEE1, RAD51AP1, GPA33, GORASP2, DKK1, ASPM,
STAT1, IMPA2, ORC6, RPS11, RHOBTB3, CENPI, PLSCR1, CKS2, TNFRSF21, SLBP, MCM6, FZD5, WDR45, IGFBP4, ZNF107, SMOX, COPA, GUCY1A1, FASN, DBI, DOK5, DHFR, RRM1, CARHSP1, MCM2,
ARMCX2, ARHGAP1, TPSB2, FXYD2, H3C10, GCH1, NPTX2, ESPL1, RNF128, S100A9, SKP2, UCHL1, RFC5, CLCA2, PGLS, GPI, PBK, INSIG1, HPRT1, CAMK2N1, DNTT, SEC31A, GBP1, LRIG1, ADA,
CALD1, GINS2, FBLN1, HSPD1, DDX10, SLC25A1, SLC19A1, TJP2, NUSAP1, SRP54, CST1, RCN3, CCNF, IL7R, CENPE, ASF1B, SMURF2, RPL38, PCOLCE2, HCP5, PGM3, GFPT1, SERP1, SCARB1, RSL24D1,
CBS, CSRP2, BARD1, DPH2, SNRNP25, EBP, ADM, RBKS, PTGIS, DAPK1, SCGB1A1, ARCN1, CENPA, CALU, ZNF273, PCK2, ATF4, SPAG5, CSRP1, PRSS23, MICB, CDCA4, GINS1, HES1, MARS1,
DDR1, LMO3, MAMLD1, GARS1, FBXO11, PDIA5, LIG1, MUC2, CIRBP, TACC3, YIPF2, PDGFD, CCNA2, RABAC1, PCLAF, EFEMP1, BZW2, ARF4, DNAJC6, PRSS21, HELLS, NUCB2, NCAPH, BASP1, COPB1,
CLCA1, NPRL2, AKT3, SMC4, RP2, POSTN, CDC42EP3, E2F5, RRM2, SEC61G, GINS4, SLC2A10, SPTBN1, ATP10B, CD9, CD24, ID2, PLK4, CDKN2C, GREM1, BIRC5, DNAJC24, EPRS1, UFM1, ANXA1,
MAP1B, DNAJB2, SFTPA2, RCAN1, TROAP, GAS1, EPHB2, GALNT10, DEGS1, ASS1, RIOX2, AEBP1, SLC6A8, PPP1R11, SEC24D, DNAJB9, GFUS, SLC7A1, NPY, ETS2, ACBD3, TXNL4B, IFITM1, CCL2, ENC1,
PTPRD, EIF3M, CENPM, PPL, COL1A1, EZH2, SEC13, ENAH, FLRT2, DACT1, SRPRB, LXN, CXCL12, ZBTB20, HERPUD1, ADH1B, ASNS, DENND1B, CFD, TPBG, UCP2, NCAPG2, EIF5A, XPOT, CRYBG1,
PRKAR2B, H1-10, CDT1, MUC1, PCNA, CARS1, ACOX2, SARS1, TSG101, TYMS, RGS5, TGFBI, MEOX2, ALCAM, SLC39A14, SEC22B, CTH, TSPAN8, KLHDC10, PIK3R3, TP53, RXYLT1, FOSL1, WNT5A, ZWINT,
DNAJC12, TRIP13, LARP6, SPINK4, CDC42SE1, CASP7, EIF4EBP1, RBM38, AQP3, MCM5, CHAF1A, MGLL, DEFA5, LITAF, NCAPD3, MYH10, AARS1
